VRK1
Homo sapiens, Enrichr library LINCS L1000 CRISPR KO Consensus Sigs

Set type: genes differentially expressed after knockdown, knockout, mutation or overexpression of the named gene
Resource: https://maayanlab.cloud/sigcom-lincs/#/Download

Up-regulated or higher (242):
AGAP1, ZNF43, INHBB, PCOLCE2, EMP1, SDHB, BAMBI, SCGB1D2, RBMS1, BRD4, PFKP, COLEC12, BCAT1, DDX3X, MGLL, CCDC91, KRT14, RBP4, ISLR, MAST4, MPC2, FABP4, GALNT14, MNAT1, COL9A3,
BTG3, MEOX2, GPX1, BTG2, DLD, SLIT2, CA12, MRPS16, PTGER4, CARMIL1, SMAD7, ELK3, SERPINB5, PAM, NAV2, CALB1, KRT17, SFRP4, FGF1, DNMT3A, CTSV, MTUS1, CACYBP, HTRA1, PLTP,
PTHLH, IPO13, CSF2RB, FNDC3B, RPS27L, JMJD6, HSPA1A, PTER, FAM171A1, ZBTB10, RELB, SCGB2A2, GULP1, ZDHHC6, NID2, RBM39, ZNF395, AQP3, PPARG, FABP7, MMD, OAT, ADA, SRPX2, CTSZ,
KLF6, SOCS2, CLTB, ICAM2, DNAJA1, GOLGA8H, ZFP36L2, RPL39L, ACKR3, HIGD2A, ADAMTS5, LAMB1, DEPP1, RNF38, RBM34, ASS1, SLPI, THSD7A, NOTCH1, ASAP2, CLEC2B, PLAAT3, TMEM243, GPX7, MEX3C,
AOC1, VAV3, KRT7, SPR, TRPS1, VCAM1, PLIN1, CHD7, YPEL5, RCAN1, HACD2, SCGB2A1, ID3, SQOR, LOXL2, GNAS, LPP, ABCG1, EYA2, MFAP5, EPS8L2, EFHD1, PRAME, IFI27, PTX3,
PHYH, LTF, ZNF281, FOXO1, MECOM, DCHS1, TGFBR3, SPINT2, DEFB1, ERG, ITPKB, PXDN, EIF2S3, MELK, CTSD, EGFL6, DDR2, KRT5, PFKFB3, MT1X, MAL, ENPP2, NOS3, FRMD4B, ENY2,
FABP5, MARCKS, IGLL1, SGCE, SORBS1, SUPV3L1, DLK1, IRF1, DKK1, CYB5A, LPAR1, CAPN6, SFRP1, ANXA1, KRT23, COX6C, TWIST1, CHST15, NPIPA1, ANK2, FOXJ3, CLC, LEFTY1, S100P, SLC39A4,
CENPE, CDA, PDIA6, LIMCH1, S100A2, CYB5R2, RRAGC, AKR1B1, PSMA7, MFAP2, TMEM70, NDUFV1, ZNF354A, G0S2, PTGER3, FAM107A, NT5E, PUF60, SLC31A2, SCRIB, RIPK2, MSX1, FBN2, GNG11, PORCN,
ABLIM1, CEACAM1, NRCAM, MBD2, SCPEP1, MME, NUCB2, CXCL14, CD200, AHNAK2, KRT15, MXRA5, ADIPOQ, TFPI2, CD34, PPP1R1A, CA2, FOLR1, DEFA4, ZNF423, E2F5, HSP90AA1, TCF7L1, ALOX5AP, HCLS1,
AMIGO2, SRPX, IFRD2, TSPO, CNDP2, PROM1, HSPD1, ATP6V1H, MRPS28, CSRP2, THBS4, RHOF, CXCL1, ATP6V1C1, BPGM, WBP4, PCDH9

Down-regulated or lower (246):
RRM2, TCTA, SPEN, TNNT1, FOXF2, FGR, CLU, TIMP1, LGALS3, CADM1, ALDH1A1, CRISPLD2, DHRS1, ALDH3A1, TM4SF1, CHI3L1, OPHN1, WNT5A, SCARB2, FGFR3, RELN, TTN, TFF1, CYP3A4, CDK19,
GSTA4, SEMA5A, PLA2G7, MYOT, CFHR4, SLC1A1, AKR1B10, RPS4Y1, MARCKSL1, HPSE, SDS, SEC24D, UBR7, MB, DENND2D, ARL5A, DIRAS3, ABCC3, KDM5D, DHCR7, PLCB3, AMDHD2, ACTC1, TOX3, ST6GALNAC2,
MAP7, ZBTB20, REG3A, DMBT1, SLC22A4, RNF128, NOTCH2, TBX3, GPNMB, CYP2C8, LST1, TMEM176B, TMEM38B, PDZK1IP1, PHTF2, CD300A, GALC, SIDT2, RNPEP, PAWR, UBE2S, TPSB2, GC, ZNF226, APLP2,
NFATC3, CES1, AKAP7, JCHAIN, CLCN3, AMD1, TSPAN8, SLC23A2, C9, DEFA6, SLC16A6, APCS, AGR2, TNNI2, FOXF1, MMP3, PON2, RNF43, DGCR2, AADAC, CDC42EP3, SFTPB, CSGALNACT1, GATA2, ATP8A1,
SPTSSA, G6PD, APOC1, UPK1A, TM4SF4, SLC25A11, BCL7B, CPVL, ALDOB, MTMR11, SPON1, ADGRG2, DUOX2, TCAP, CD55, APOB, SLC25A4, HPR, KRT18, CKM, FRY, CYP2A6, THAP7, APOC2, CYP1B1,
MYH2, MYL2, PPP1R3C, AKR7A3, RNASE6, PLA2G2A, TGFBI, ANXA9, CST3, SLC24A3, CHN1, XYLT1, TM9SF3, SFTPA2, MMP1, COMT, NKX3-1, TMOD1, C4BPB, CHN2, ZKSCAN1, ARL4A, TDO2, CCL21, STAP2,
GAPDH, GSTT1, LGALS1, ITGB7, DUSP5, PCK2, SFTPD, LRRC17, G3BP2, RNPS1, DPYSL3, PIPOX, ATP10B, ATP1A1, PIEZO1, HLF, HOPX, CDS1, KCND3, LGALS2, DDX3Y, EIF1AY, MOK, SLN, GREM1,
ANG, CIAPIN1, TBL2, RAB3B, TBL1XR1, MGST2, HEPH, TPSAB1, C6, AKR7A2, FCER1A, NES, CD99, DEGS1, CLCA1, REG1B, ACTA1, TMEM158, USP9Y, ABHD2, LYZ, TXNIP, TNNC2, MYCL, COL1A2,
OLFM1, PRKCB, SLC44A4, MAP3K5, CYP3A5, BID, GPM6A, FGF13, CLDN4, TGFB1, LUM, TRIB3, C4BPA, PLN, NR2F1, AQP9, CASP10, MLPH, TIMM9, CRIP2, TMSB15A, PGC, TAGLN, ZNF589, INSIG1,
TMPRSS2, PID1, SFTPC, TSC22D1, PDLIM5, NT5DC2, MYL1, DES, ST6GALNAC5, CPS1, MYOZ1, APOA1, SYNGR3, REEP1, SMARCD3, KCTD5, TLK2, LYPD1, EML3, GSTZ1, FUCA1
